CDK6 knockdown 96h A549
Homo sapiens, Enrichr library L1000 Kinase and GPCR Perturbations

Set type: genes differentially expressed after knockdown, knockout, mutation or overexpression of the named gene
Resource: https://clue.io/

Up-regulated or higher (300):
EMX1 VPS53 FJX1 MATN1 PIGN SEMA4F RSPH14 HOXB8 ITPKA CACNA1G LTF EXD3 TP53BP2 NXN KCNJ14 GABRR1 OMD AVPR1A SCN2B CTSS PRR15L ESRRB MAS1 CSNK1E PLEKHG6
ZNF835 PROP1 RYR3 MUC8 GRIP1 PPIL2 PPP1R16B ANGPT2 KCNB2 PACC1 SPAG11A TRAPPC13 TAS2R7 PI4KA NEBL LORICRIN CLTCL1 SLC39A2 CHRM4 CACNA1B KIF25-AS1 MRPL41 SEMA6A CX3CR1 EYA3
HOXD10 ATF3 FRMPD4 HS6ST1 SPINK4 EXTL1 CDADC1 CTIF ASMTL-AS1 C5AR2 THRB ZNF614 COQ9 LGALS13 ONECUT1 ZNF771 PDX1 CCNK MUS81 CCDC30 HADHB SEMA3F GDF5 SNX13 MCF2L-AS1
ACIN1 ZKSCAN5 TBCA PRX TP53AIP1 HCG9 SCAMP1 SP3P SSPN CHRNA4 IFNA6 KIRREL1 H4C13 GPR75 RASAL1 VGLL1 NPAP1 DIO2 ZSCAN32 TNS4 ZNF586 DRD3 IFNA4 PLA2G2E COL19A1
RAPGEF4 LOC440792 HTR2C ACKR4 SSBP2 TUB ZNF345 ERN1 GNL3LP1 C8B LILRA3 CNTFR SLAMF8 GH2 CACNG5 ANKRA2 DRD4 GPR32 EFR3B HHLA1 TACR1 CRYBG2 ZNF214 CEP41 PPIP5K1
C1QTNF1 OXCT2 GPR27 LAMTOR5 OR2F1 NPR1 URB1 NTN3 MAPK4 ZNF334 SORL1 NAA40 ADCYAP1R1 ZNF682 SMG1 TBX6 DLGAP4 MAPKAPK5-AS1 CACNA1F RGS12 RORB GORASP2 CLDN7 FGF23 PSG1
RSRP1 SLC28A2 THRA ZNF154 PRAMEF12 RAD50 GTPBP1 GPR4 NR5A1 AVPR2 NCS1 GGTLC2 PIK3CD CRYGA GPR6 MYLK3 TBX21 BIRC3 TMPRSS6 RGS6 FGF22 ZC3H7B OSBP2 CEND1 DCAKD
OR7E19P SLC10A2 PIGZ SP100 BRSK2 LPL ATF6 LOC100131510 RALYL LOC100130741 TNR ACAA2 BARX1 FGFR2 IRAK3 NEUROD6 ST3GAL2 FLT3 ZIC4 ZNF302 PLEKHB1 MCAM SLCO1C1 CRTAC1 OSBPL7
MIER2 RFX3 PMS2P4 TRBV10-2 AGAP2 BTN2A3P VPS45 ULBP1 TRIP11 DEPDC5 ZIM2 ZNF440 JAK3 ZNF460 SLC12A3 PDE1B TTLL5 RIMS2 TBC1D22B ADAM18 MUSK TRIM23 NPY4R CFHR2 CDKL5
CCL27 B3GALT2 NTSR2 GPA33 HOXB1 TMEM212 LUZP1 POFUT2 B4GALT1 MSX2 MIP TCEAL4 AFAP1 TTC3 RAX CETN1 OR10J1 TBC1D30 IL2RA TF POLH KIF1A TBX1 COL4A6 H6PD
KCNAB1 NECTIN1 ZNF79 CYP2U1 TAC3 TBC1D2B JCAD LAMB4 OR3A2 NR6A1 RPL7 ADGRB1 ABAT KCNJ5 OPN1SW PDGFB RPL35A DTX3 KRTAP5-9 PLAAT2 ZBTB43 AKAP13 S1PR5 ZNF84 FOXL1
STX6 MAP3K13 KRTAP5-8 ZZEF1 OR2H2 TAF1C GNRH2 DAGLA PRY RPS17 FOXK2 EPM2A GRIN2A ALOX12P2 CST8 CPLANE2 NPEPL1 HOXA6 ZBTB6 LOC729164 ZNF225 CACNG3 KIR2DS3 MASP1 ERC2-IT1

Down-regulated or lower (300):
ABCB9, ABCF2, AGFG1, AKAP4, ANGEL2, ANKRD26, ANXA2, ANXA4, APBB1, ARHGAP15, ARMC8, ASPM, AUP1, BIRC5, BLTP3B, BTBD2, BUB1, C1orf174, C2CD2L, CASC3, CASKIN2, CCDC9, CCHCR1, CD28, CDC23,
CDC25B, CDKN2D, CENPA, CENPI, CHAF1A, CHD3, CHMP7, CHTOP, CLTB, CNOT9, COL18A1, CPA2, CPEB3, CSRP1, CUTC, CYB5A, CYLC1, CYP20A1, CYP2R1, DCAF15, DDX28, DEAF1, DEGS1, DENND4B, DEPDC1,
DHX30, DNA2, DNAJC8, DTYMK, EMID1, ENOX2, ENTPD2, EPN1, ESPL1, FAIM2, FAM3A, FAM66D, FANCI, FASTK, FBXO21, FBXO7, FKBP2, FLOT2, FNDC8, FOXM1, FOXN2, FRG1, FTL, FUZ, G6PD,
GALK2, GANAB, GATA1, GDAP2, GEMIN4, GIT2, GLUD2, GMEB1, GMPPA, GNA11, GNG12, GPATCH3, GPBP1L1, GPT, GTF2A2, GTSE1, H1-10, H2AX, H2AZ1, HAX1, HDAC3, HIF1A, HMGB1, HSPB1, ICE2,
IGFALS, IGHA1, IL1RAP, INPP5J, INTS7, KAT8, KATNA1, KAZALD1, KDM4D, KIF18B, KIF20B, KIF24, KIF2C, KLHL7, LAMP3, LDLR, LFNG, LHPP, LOC81691, LPCAT1, LSM4, LSM5, MADD, MAN2B1, MAP2K2,
MAP3K12, MCM10, MCMBP, MEAF6, MECR, MIS18A, MLST8, MRM1, MRPL24, MRPS31, MRPS34, MRPS7, MSL2, MTERF4, MUL1, NABP2, NAGLU, NCAPG, NCAPG2, NCAPH2, NDUFA8, NDUFAF3, NIN, NME1, NOC2L,
NOL11, NRF1, NUDT13, NUP155, NUP188, OAZ1, OAZ3, OR7E24, ORC5, OSGEPL1, OTUD7B, PAK6, PANK4, PAOX, PARD3, PARP12, PAX9, PCBD1, PCBP3, PCOLCE, PES1, PFN1, PHB2, PHTF2, PIDD1,
PIGO, PIWIL1, PLD1, PLK4, PMS2P3, PNLIP, POLA1, POLR1E, POLR3F, POLR3G, PPAN, PPIA, PPIC, PPIH, PPP1R14B, PRKAA1, PRKAG1, PRR3, PRRG2, PRRG4, PSIP1, PSMB6, PSMC3IP, PSME4, PSPC1,
PUS1, PXMP4, QPCTL, RAB4A, RACK1, RAD54B, RANGAP1, RBM19, RBMX2, RCC1, REPIN1, RETREG3, RHBDD3, RLIG1, RMND5B, RPAIN, RPL18, RPL29, RPLP0, RPN1, RPS3, RRP15, RSAD1, RYK, SAC3D1,
SART3, SCAF11, SCML2, SCN1B, SDF4, SENP3, SETD4, SFT2D2, SH2B1, SHCBP1L, SIGLEC1, SIRAL2, SKIC2, SKIC8, SKP2, SLAMF1, SLC18A3, SLC19A2, SLC25A40, SLC49A3, SLC7A5, SMPD1, SMPD2, SMURF1, SNRNP35,
SP3, SRSF10, STAMBP, STEAP1B, STK11, STOML1, STUB1, STX2, SYNRG, TADA2A, TAF12, TAFAZZIN, TARBP2, TBC1D10B, TBXAS1, TCP11L1, TGFBI, THADA, THOC5, TIMELESS, TIMM17A, TINF2, TIPIN, TJP1, TMEM222,
TOMM22, TRAIP, TRIM66, TWF1, TXNL4B, UBAP1, UBQLN3, UCN, UTP18, VPS26C, VRK3, WDCP, WNT8B, YARS2, YME1L1, YOD1, ZBP1, ZDHHC3, ZFP64, ZGPAT, ZMYM5, ZMYND10, ZNF276, ZNF484, ZNF646
